Pitx1 Chondrogenesis Myogenesis Hindlimbs GSE104459 1
Mus musculus, Enrichr library RNAseq Automatic GEO Signatures Mouse

Study: GSE104459
Set type: genes differentially expressed between conditions of a GEO RNA-seq study

Up-regulated or higher (250):
4931414P19Rik, 4933430I17Rik, 9030624G23Rik, AC139131.1, Acsl3, Actr6, Acyp1, Adi1, AI429214, Aldh16a1, Alx3, Anapc7, Ankef1, Ankrd42, Anp32a, Arrdc2, Atp6-ps, Atpsckmt, AU019823, AU041133, Bbs2, BC030500, Bco2, Bloc1s2, Brd7,
Cage1, Carmil3, Cbr4, Ccdc138, Ccdc174, Ccdc191, Ccdc89, Ccdc90b, Cchcr1, Ccnyl1, Cdca3, Cdnf, Cep128, Cfap210, Cfap300, Ciao1, Ckap2l, Cop1, Coq3, Cutc, Cwf19l1, Cyb5d1, Cyct, Cyp51, Depdc1b,
Dlgap5, Dock11, Dpcd, Eci1, Eef1akmt2, Efcab7, Eif3e, Eif3s6-ps4, Elp2, Ercc6l2, Fam204a, Fam53b, Fbxo16, Fdft1, Fermt1, Fkbpl, Gcnt4, Gm10052, Gm10221, Gm10297, Gm12416, Gm12481, Gm13092, Gm13408, Gm13597,
Gm13981, Gm14057, Gm15428, Gm16199, Gm20474, Gm20517, Gm21811, Gm26920, Gm2830, Gm28557, Gm3222, Gm4204, Gm43110, Gm4332, Gm4767, Gm4924, Gm5558, Gm5776, Gm6043, Gm6170, Gm6254, Gm6741, Gm6793, Gm6863, Gm6871,
Gm7899, Gm8113, Gm8234, Gm8349, Gm8399, Gm8494, Gm9847, Gpkow, Gpx6, Gtf3c6, H2ac4, H2ax, H2bc22, Has2, Haus1, Haus7, Hirip3, Hmgb1, Hmgb1-ps5, Hmgcs1, Hnrnpa1l2-ps2, Hoxd10, Hoxd11, Htatsf1, Id2,
Idh1, Idi1-ps1, Ift52, Ift74, Igbp1, Itk, Katnal2, Kif11, Kif2c, Kifc1, Lcmt2, Lrrc46, Lrrc49, Magohb, Map2k6, Mettl21a, Mettl25, Mgat5, Mif-ps, Moap1, Morn2, Morn4, Msh3, Mterf1a, Mtfr2,
Mtif2, Mtr, Mtres1, Nanos1, Ncapd2, Ncaph, Ncoa4, Ndc80, Ndufaf1, Ndufaf5, Ndufb11, Ngdn, Notum, Nt5dc1, Or51ab3, Oscp1, Paip2b, Pbk, Pcdhgb8, Pdhb, Pet100, Phf14, Pierce2, Pigp, Pjvk,
Pak1, Pmvk, Pramel12, Prdx2, Prim1, Prkra, Prpf6, Prpsap2, Ptprk, Pym1, Rdh11, Rnf113a2, Ropn1l, RP23-9C19.1, RP24-545I11.1, Rpgr, Rpl17-ps8, Rpl3, Rpl34-ps1, Rpl9-ps7, Rps15a, Rtn4ip1, Sclt1, Scrn3, Sdhaf3,
Sdhaf4, Sdhc, Sem1, Slc4a1ap, Smc1a, Smim8, Snapc5, Snrnp35, Snw1, Spata9, Spc24, Spidr, Sptlc1, Sqle, Srd5a2, Sycp1, Taf11, Taf1b, Taf7, Tbca, Terf1, Tmem138, Tmem242, Tor3a, Tpk1,
Tpmt, Tpx2, Trmt10b, Tspyl5, Ubl4b, Ufc1, Uqcrh, Vars2, Vcpkmt, Vmn2r-ps54, Wnt7a, Wnt9b, Xrcc4, Zdbf2, Zfp1008, Zfp141, Zfp239, Zfp42, Zfp804a, Zfp811, Zfp830, Zfp873, Zfp934, Zfp958, Zranb3

Down-regulated or lower (250):
4930431P19Rik, AC149090.1, AC152063.15, Adam15, Adcy1, Afap1l2, Afp, Agtpbp1, Ahdc1, Aire, Aldoc, Alpk2, Amer2, Amph, Amy1, Apob, Arhgap36, Arhgap6, Arhgef18, Arpc1b, Asb2, Atn1, Atp6v0a2, AU015836, AW822252,
Bag3, Bahd1, Bhlhe41, Bicra, Bst2, C1qtnf12, Cbfa2t3, Ccdc69, Ccn2, Cd44, Chmp4c, Clcn5, Cmip, Cntn4, Cobl, Coch, Colgalt2, Cox7c-ps1, Crispld2, Crtc2, Ctsh, Daglb, Ddah1, Ddc, Dennd2a,
Dnah11, Dtx2, Eci3, Ehbp1l1, Elovl1, Exoc2, Ezh1, Fam78a, Fbln7, Fbxl8, Fhl2, Fhod3, Fndc4, Furin, Fzd8, Gdpd5, Gipr, Glis3, Gm10135, Gm10167, Gm12751, Gm13423, Gm14295, Gm14325, Gm14326,
Gm14401, Gm14403, Gm14421, Gm15515, Gm20431, Gm20482, Gm20683, Gm20775, Gm2974, Gm3194, Gm3248, Gm3383, Gm3453, GM42641, GM43796, Gm4835, Gm6710, Gm8276, Gm8624, Gnao1, Golm2, Gpr153, Gria3, Grik1, Grip2,
Gtf2ird1, H2-K1, H3c14, Hdac7, Hectd2, Hs6st2, Hsd3b7, Ifih1, Il1rn, Iqsec1, Irs2, Itpr2, Jph2, Kbtbd11, Kcng2, Kif27, Kirrel1, Klk1b22, Lamtor3l, Laptm5, Lcp2, Lgi1, Lifr, Liph, Lrp5,
Mall, Man2b2, Mansc1, Map4, Matn3, Mef2d, Mfge8, Mims2, Mllt11, Mrap2, mt-Nd3, Mtss1, Nexn, Npdc1, Npffr1, Nr4a3, Nrp1, Nrsn1, Oasl2, Oaz2-ps, P2rx4, Paqr9, Pax9, Pcsk7, Pgap6,
Phkg1, Pitx1, Plagl1, Rbp4, Pomgnt2, Ppip5k1, Prdm5, Psd, Psd4, Ptcra, Ptgis, Ptpn23, Pvr, Pmp22, Rcan2, Rfx1, Rgma, Rgmb, Rhbdf1, Rhoj, Rin3, Ripor1, Rnf14, Rnf208, Rorb,
RP23-296K6.1, Rpl10-ps3, Rprm, Rps16-ps2, Rps18-ps6, Rps6-ps4, Runx1, Ryr2, Sco2, Sec24a, Sec61a2, Sel1l3, Sema3c, Serpinb6b, Serpinb9, Sertm1, Sez6l, Sfmbt2, Sgce, Sgms1, Shank3, Slc22a23, Slc27a2, Slc35f1, Slc39a14,
Slc45a4, Slc6a1, Slco3a1, Slfn2, Slpi, Smtn, Spef2, Stat5a, Steap2, Stk10, Svep1, Tbx4, Tbx5, Teddm2, Tgfa, Tgfbr3l, Tmem214, Tmem9b, Tnc, Tnfrsf23, Tnfrsf25, Tob2, Tpcn1, Tradd, Trpv2,
Ttc34, Ttr, Tubb2a, Uba52rt, Ust, Vegfa, Vstm2b, Wfdc2, Whrn, Wipf3, Yipf3, Zan, Zbtb7a, Zdhhc24, Zfp1003, Zfp1010, Zfp429, Zfp458, Zfp853, Zfp965, Zfp971, Zfp973, Zfpm2, Zim1, Zyx
